CRNKL1
Homo sapiens, CM4AI KOLF21J CRISPRi Gene Perturbation Atlas, Harmonizome

Up-regulated genes (217):
ABCC2, ABCD4, ABHD15, ACAN, ACCSL, ACP4, ACTL10, AGBL4, AGR3, ANKRD55, ARHGDIG, ATP13A4, BRDT, BRICD5, C22orf31, C8B, CARD16, CASQ2, CATIP, CATSPERH, CCER2, CD19, CD22, CD34, CDK5R2,
CEP295NL, CFAP276, CFAP65, CFP, CHRM4, CHST12, CHST5, CHTF8, CKAP2, CLDN5, CLEC18C, CLK3, COA5, COXFA4L2, CPB2, CSNK2A2IP, CST4, CTAGE15, CTSO, CTXND1, CYP3A43, DCAF4L1, DDX39A, DEFB107B, DHRS1,
DLL1, DLL4, DUSP26, ECHDC1, EEF1AKMT1, EFCAB3, EIF2S3B, ELAVL4, EPHA10, EPPIN, EQTN, ERBB4, EVPL, EXTL1, F13B, F5, FAM209A, FAM216B, FER1L6, FGD2, FGL1, FNDC1, FNDC8, FXYD3, GALNT15,
GALNT2, GCGR, GGACT, GHRH, GJB1, GPRC5C, GRIA2, GSTA1, GSTT4, GYS2, H4C14, HAO2, HEATR6, HIVEP3, HLA-DMB, HLA-G, HMGB4, HPX, IL17C, IL17REL, IL36R, IL5RA, IMP3, IMPA1, IMPG1,
INTS9, IPO5, ISL1, ITFG1, ITGAM, ITGB3, ITGB7, KBTBD13, KCNH3, KCNK3, KLK2, KLK4, KPNA7, KRTAP12-1, KRTAP5-11, LAMA4, LANCL3, LCNL1, LGALS2, LGALSL, LITAFD, LMAN1L, LPO, LRRC70, LRRD1,
LRSAM1, LY96, LYL1, MAB21L2, MAGEA2, MEP1A, MMP10, MPIG6B, MSX1, MUC22, MZB1, NECTIN2, NFAM1, NKRF, NPFF, NSUN3, NUTM2B, OLAH, OPTC, OR2L2, OR56A1, ORC4, OXT, PABPC1L2B, PAF1,
PAPOLB, PAX6, PBOV1, PCP2, PGM2L1, PLA2G12B, PNLDC1, PREB, PRSS55, PTH1R, PTPRC, RAB39A, RASL10A, RASSF10, RBM20, RGS9, RGS9BP, RNASE9, RNF113B, RNF224, RNF39, ROS1, RUMY3, S100G, SCGN,
SDR42E2, SECISBP2L, SIKE1, SLC17A8, SLC22A14, SLC32A1, SLC5A7, SLFN12L, SMIM36, SNX2, SPINT4, STKLD1, STOX2, SUMF2, SUN3, SV2B, TAS2R13, TCAP, TCEA2, TCF21, TCN1, TESPA1, TLR7, TMEM65, TMPRSS4,
TNFRSF6B, TNNI2, TPTE2, TRMT61B, TRPV3, TSC1, TSPAN19, TUBA3D, ULK3, URAD, VN1R1, WNT9B, XIRP2, ZDHHC14, ZMYND10, ZNF285, ZNF534
